Gene list: Bromosporine
Species: Homo sapiens
Database: Enrichr library LINCS L1000 Chem Pert Consensus Sigs
Set type: genes differentially expressed after treatment with a drug or compound
Resource: https://maayanlab.cloud/sigcom-lincs/#/Download

Up-regulated or higher (240):
A2M, ABCA5, ADI1, ADM, AHCYL2, AKIRIN1, AKR7A2, AKR7A3, ALAS2, ALDH2, AMIGO2, ANKRD11, ARFGEF1, ATP1B3, ATP2A3, ATP5IF1, BNIP3L, BRD2, BTG2, C4BPA, CA2, CADM1, CALCA, CALCRL, CAMP,
CASP3, CAV2, CCDC85B, CCDC92, CCN2, CDC20, CDH1, CDKN1A, CDKN2AIP, CEMIP2, CHD4, CHMP4A, CIRBP, CKS2, CLIC3, COL11A1, COL3A1, COL4A6, CORO1C, CREB1, CSF2RB, CTNNAL1, CTR9, CTSK, CUX1,
CXADR, DAAM1, DAPK1, DCXR, DDX3X, DDX3Y, DHX29, DIABLO, DIRAS3, DLC1, DMBT1, DNAJB1, DNAJC6, DPP8, DSP, DUSP14, DUSP4, DUSP6, EFNB2, EGR1, EGR3, EIF1AY, EIF3B, EIF4G1, EIF4G3,
ENAH, EPHA2, EZR, FABP4, FAM50A, FBXO21, FBXW7, FGA, FGD6, FGG, FOSB, FZD7, G3BP1, GADD45B, GALC, GEM, GJA1, GLT8D2, GPNMB, GPRC5A, GSPT1, GSTM3, HACD2, HMGB2, HMGN1,
HNRNPM, HSD17B12, HSPA1A, ID2, IER5, IMPDH2, INSIG1, IQGAP1, ISOC1, ITGA6, JAK1, JCHAIN, KDM3A, KDM5D, KIF2C, KLF10, KLF13, KPNA2, LAGE3, LAMP3, LAMP5, LDOC1, LGALS3, LRPAP1, LTBP2,
LUM, LYZ, MAF, MAP3K3, MARCKSL1, MAST2, MDFIC, MMP1, MMP12, MOXD1, MTERF3, MUC5B, MYBL1, MYCBP2, MYH10, NADK, NDNF, NLRP2, NR4A1, NXN, ODC1, OGA, ORM1, PABPC4, PAPSS1,
PBX3, PCCB, PCDH17, PCDH9, PCYOX1, PDCD6IP, PDPK1, PHKA1, PIP5K1B, PKN2, PLCG2, PLK2, PLXNC1, PPIC, PPP2R5A, PPP3CA, PRKAR2B, PSIP1, PSME4, PTCH1, PTP4A1, PUM1, PYGL, RAN, RAPGEF2,
RCOR1, RGS4, RLF, RNPEP, ROBO1, RPS4Y1, RPS6KA1, RSRP1, SAT1, SELENOP, SEMA3C, SERINC5, SERPINA3, SERPINA5, SETBP1, SETX, SFPQ, SFTPC, SIK1, SKAP2, SLC12A2, SLC19A2, SLC25A4, SLC2A1, SLC6A14,
SMARCA5, SMYD2, SON, SPAG7, SPTSSA, STAT1, STK17A, STUB1, STX7, STXBP1, SUN1, SURF1, TAX1BP3, TERF2IP, TESC, TFF3, TFRC, THBS1, THBS2, THOC2, TM7SF2, TMEM164, TOX3, TPM2, TRMT5,
TSPAN13, TSPAN3, TSPAN5, TUBA1A, TUBB2A, TUBB4B, TUBB6, USP9X, VCL, WASHC4, WWC3, ZFP36, ZMYM2, ZNF331, ZSCAN18

Down-regulated or lower (246):
ABLIM1, ABLIM3, ACAA2, ACP6, ACSL5, ADORA2B, AHNAK, ALDH1A1, ALDH3A1, AMACR, ANXA1, APH1A, APOBEC3B, APOBEC3G, APOL1, APOL3, APOL6, ARHGDIB, ARHGEF2, ARMCX6, ATF1, AXL, BCAT1, BHLHE41, BIRC3,
BST2, C1R, C1RL, C1S, CA12, CACNA1A, CASP4, CBR3, CCL2, CCL20, CCN3, CCNA1, CD163, CD69, CDH6, CERS6, CFB, CFD, CHEK1, CHP1, CLU, COCH, COL4A2, COXFA4L2, CP,
CRABP2, CRYAB, CRYBG1, CRYZ, CST3, CSTA, CXCL1, CXCL14, CXCL2, CXCL3, CXCL5, CXCL6, CYB561, DACH1, DECR1, DPP4, DYNLRB1, ECH1, ECM1, EFHD1, ELOVL6, EMP3, EMX2, ENPEP, FABP6,
FAH, FBL, FOXO4, FSD1, FXYD1, FXYD5, GALNT12, GALNT14, GBP2, GLRX, HERC6, HMGA2, HMGCS1, HMGCS2, HOXB2, HSPB1, HSPB8, IFI44, IFIT3, IFIT5, IFITM2, IFITM3, IFRD2, IFT57, IGFBP2,
IGFBP4, IGFBP6, IL13RA1, IL1B, INPP1, IRAK3, JADE2, KBTBD11, KCNN4, KDELR3, KIF14, LGALS1, LGALS3BP, LGR5, LIPA, LOX, LOXL1, LPAR1, LPGAT1, LY6E, MAFB, MAL, MAOA, MCTP1, MECOM,
METTL18, MFAP2, MLLT11, MLPH, MMP14, MMP7, MT1E, MT1F, MTHFD1, MUC4, MYOF, NDRG3, NDUFAF4, NME4, NME7, NMI, NNMT, NOTCH3, NRIP3, NSDHL, NUCB2, NUP62, NUPR1, OLFML2A, PALM,
PARP2, PCBD1, PCK2, PCOLCE, PCP4, PDE4A, PDK4, PEA15, PIGB, PIP, PLA1A, PLAAT3, PLAAT4, PLAC8, PLIN2, PLOD3, PLPP2, PLTP, PNMA2, POLE2, PRDX3, PRELID3B, PRKAG2, PRKCA, PROCR,
PRUNE2, PSMB8, PSMB9, PSME2, PSTPIP2, PTER, PTGER2, PTGES, PTX3, PYCR1, RAB13, RAB29, RAD51AP1, RAP1GAP, RASGRP1, RFC4, RNASE2, RNF167, S100A11, S100A13, S100A2, S100A4, S100P, SCEL, SDC4,
SERPINB2, SHCBP1, SHMT2, SLC1A3, SLC27A2, SLC2A10, SLC39A8, SLC3A1, SLC44A4, SLC7A11, SMAGP, SNX10, SORBS2, SORBS3, SORD, SPC25, SPRY2, SRD5A1, SYBU, TAGLN2, TARP, TFPI2, TIMM9, TLE2, TLR3,
TMEM176B, TNC, TNFAIP2, TNFAIP6, TNNT1, TPM1, TRAPPC3, TRIB3, TRIM38, TRIP6, TSC22D3, TSKU, TSPAN4, TSPO, UBE2L6, VCAN, WFDC2, WSB2, WT1, XBP1, ZBTB18
